# 3hr acarbose

Organism: Rattus norvegicus
Source: Enrichr library TG GATES 2020
Set type: genes differentially expressed in rat or human cells and tissues after a compound
Resource: https://toxico.nibiohn.go.jp/english/

Genes (31):
- Cbll1 (Cbl proto-oncogene like 1)
- Ctdspl (CTD small phosphatase like)
- Cyp8b1 (cytochrome P450 family 8 subfamily B member 1)
- Dab1 (DAB adaptor protein 1)
- Dnajb6 (DnaJ heat shock protein family (Hsp40) member B6)
- Dtx4 (deltex E3 ubiquitin ligase 4)
- Etfbkmt (electron transfer flavoprotein subunit beta lysine methyltransferase)
- Fam111a (FAM111 trypsin like peptidase A)
- Fzd1 (frizzled class receptor 1)
- GM28035
- Gpam (glycerol-3-phosphate acyltransferase, mitochondrial)
- Hdgf (heparin binding growth factor)
- Hmmr (hyaluronan-mediated motility receptor)
- Hps1 (HPS1, biogenesis of lysosomal organelles complex 3 subunit 1)
- Hspa4l (heat shock protein family A (Hsp70) member 4 like)
- Igfbp1 (insulin-like growth factor binding protein 1)
- Irs2 (insulin receptor substrate 2)
- Laptm4b (lysosomal protein transmembrane 4 beta)
- LOC102546432
- Meox2 (mesenchyme homeobox 2)
- Mid1ip1 (MID1 interacting protein 1)
- Nap1l5 (nucleosome assembly protein 1-like 5)
- Palm2akap2 (PALM2 and AKAP2 fusion)
- Pira2 (paired-Ig-like receptor A2)
- Pkp2 (plakophilin 2)
- Polr1f (RNA polymerase I subunit F)
- Ptprj (protein tyrosine phosphatase, receptor type, J)
- Rwdd3 (RWD domain containing 3)
- Spc25 (SPC25 component of NDC80 kinetochore complex)
- Tom1l2 (target of myb1 like 2 membrane trafficking protein)
- Tspan8 (tetraspanin 8)
